Gene list: GLIS2 KO MOUSE GSE6113 CREEDSID GENE 2133
Species: Mus musculus
Database: Enrichr library TF Perturbations Followed by Expression
Study: GSE6113
Set type: genes differentially expressed after knockdown, knockout, mutation or overexpression of the named gene
Resource: http://www.ncbi.nlm.nih.gov/geo/

Up-regulated or higher (279):
Aars1 Acta2 Actb Actg1 Adam19 Adcy7 ADH1A Anxa1 Anxa2 Anxa6 Aoc1 Ap2s1 Apoe Arf3 Arpc1b Arpc2 Atp6ap2 Atp6v0b B2m Bgn Bst2 Bud31 C1qa C1qb C1qc
C1qtnf5 C3 Calm2 Capns1 Capzb Ccdc80 Ccl19 Ccl5 Ccn2 Cd14 Cd24a Cd63 Cd74 Cd99 Cdc37 Chmp2a Cldn7 Clu Col18a1 Col3a1 Col4a1 Col6a1 Col6a2 Cpe Crip1
Crlf2 Cst3 Ctdsp2 Ctsd Ctss Cx3cl1 Cyba Cygb Cyp1b1 Dab2ip Dbi Dcn Dkk3 Dpysl3 Dynll1 Ecm1 Eef1d Efemp2 Eif3f Elob Fabp4 Fbln5 Fbn1 Fdps Flii
Fn1 Gns Gpx1 Grn Gsn Gstm1 Guca2b H3f3b Havcr1 Hmgn2 Hnrnpa3 Hnrnpab Hsp90ab1 Hsp90b1 Hspa1b Hspa5 Hspb1 Icam1 Ier3 Ifi27 Ifitm1 Ifitm3 Igfbp2 Igfbp7 Ilk
Inppl1 Irf7 Jund Kctd10 Kctd12 Klf2 Klhl9 Krt20 Krt7 Lad1 Lbh Leprot Lgals1 Lgals3bp Litaf Loxl1 Lrp1 Lrrc4c Lsp1 Ltbp4 Ly6e Maged2 Mal Man2a1 Map1lc3a
Map7d1 Marcks Mbnl2 Mdk Mgp Mki67 Mmp14 Morf4l2 Mrps16 Muc1 Myh11 Myh9 Myl12a Myl6 Myl9 Nedd8 Nenf Nfkbia Nop53 Npc2 Nsa2 Nudt4 Nupr1 Pabpc1 Pcdhga10
Pcolce Pdgfra Pdgfrb Pfkp Pfn1 Pgam1 Piezo1 Plac8 Plpp1 Plscr1 Pltp Pnpt1 Polr1d Polr2k Ppia Ppp1ca Prdx2 Prelid1 Prkar1a Psmb1 Psmb8 Psmd1 Ptgds Rab15 Rack1
Ran Rarres2 Rasl11b Rere Rpl10a Rpl12 Rpl13 Rpl18 Rpl18a Rpl22 Rpl23 Rpl24 Rpl27a Rpl30 Rpl31 Rpl32 Rpl35 Rpl36al Rpl36a Rpl37 Rpl39 Rpl4 Rpl6 Rps10 Rps11 Rps13
Rps14 Rps15 Rps16 Rps17 Rps18 Rps19 Rps20 Rps21 Rps24 Rps26 Rps27 Rps27a Rps29 Rps4x Rps5 Rps7 Rps9 Rras Rufy1 S100a11 S100a13 S100a6 Scyl1 Sdcbp Septin4
Serf2 Serinc2 Serpine2 Serping1 Sfr1 Sfrp1 Spp1 Sh3bgrl3 Slc25a24 Smtnl2 Sparc Spcs2 Sprr1a Sptlc2 Sqstm1 Srgn Srrm2 Ssx2ip Stab1 Tagln Tceal9 Timp1 Tmed9 Tmem176a Tmem176b
Tmem213 Tmem252 Tmem52b Tmsb4x Tnc Tomm7 Tpm4 Tpt1 Trim47 Tsc22d1 Tsc22d3 Tspan8 Ttr Tuba1b Tuba1c Tubgcp3 Txnip Uba2 Ubd Uqcc2 Vbp1 Vim Wdr1 Wdr77 Wfdc2
Ywhag Ywhah Ywhaq

Down-regulated or lower (256):
Aadac, Aadat, Aass, Abat, Abcg2, Abhd14b, Acaa2, Acad11, Acadl, Acadm, Acadsb, Acadvl, Acat1, Aco1, Aco2, Acot13, Acot2, Acox2, Acsm1, ACSM2A, Acy1, Acy3, Adhfe1, Agl, Akr1a1,
Aldh6a1, Aldh7a1, Aldh8a1, Aldob, Alpl, Amacr, Ambra1, Apom, Apoo, Por, Arl6ip1, Ascc1, Atp5f1a, Atp5f1d, Atp5mc3, Atp5mf, Atp5mk, Atp5pb, Atp5pd, Atp5pf, Atp5po, Atp6v1g1, Bckdha, Bdh2, Bphl,
Calml4, Cat, Cda, Cdkn3, Cgref1, Chchd10, Chpt1, Chst1, Cisd1, Cldn10, Cltrn, Cmbl, Cox4i1, Cox5b, Cox6a1, Cox7a2, Cox7b, Cox7c, Cox8a, Cripto, Cryl1, Ctdsp1, Scp2, Cubn, Cyb5a,
Cyp4b1, Dab2, Dcxr, Decr1, Dlst, Dnajc12, Dpep1, Ech1, Eci1, Egf, Eno1, Enpp2, Entpd4, Esd, Etfa, Etfb, F13b, Fabp3, Fahd2a, Fam151a, Fbp1, Fdx1, Flnb, Fmo1, Folr1,
Fth1, Fuca1, Fxyd2, Gatm, Gcdh, Glud1, Glyat, Glyctk, Cycs, Got2, Gpx3, Gstz1, H2bc7, Haao, Hadhb, Hagh, Hao2, Hebp1, Hgd, Hibadh, Hnf4a, Hsd17b10, Hspa9, Iah1, Idh3b,
Idh3g, Inmt, Itga1, Itm2b, Kdg4, Khk, Kl, Lamp2, Lamtor5, Lrpap1, Lrrc19, Mccc1, Mcrip2, Mdh1, Mdh2, Mep1a, Mep1b, Miox, Mpc1, Mpv17l, Mrpl12, Mrpl20, Napsa, Ndufa1, Ndufa12,
Ndufa2, Ndufa6, Ndufa8, Ndufa9, Ndufb11, Ndufb5, Ndufb9, Ndufc2, Ndufs6, Ndufv1, Ndufv2, Ndufv3, Nudt19, Ocm, Otud3, Oxct1, P3h2, Pah, Pcbd1, Pccb, Pck1, Pdzk1, Pecr, Ggt1, Pgk1,
Pgpep1, Phyh, Pigq, Pink1, Pipox, Pkp4, Pmpcb, Ppa2, Ppp1r1a, Prdx3, Prdx5, Prdx6, Pter, Pth1r, Pvalb, Tns1, Pyurf, Qdpr, Retsat, Rida, Rnf181, Rpl36, S100g, Sardh, Scn11a,
Sdha, Sdhc, Selenbp1, Selenop, Serpina6, Sigirr, Six3, Skp1, Slc16a4, Slc17a1, Slc17a3, Slc1a1, Slc22a1, Slc22a13, Slc22a6, Slc22a7, Slc22a8, Slc25a4, Slc25a5, Slc27a2, Slc34a1, Slc37a4, Slc5a8, Slc67a1, Slc7a13,
Slc7a9, Smim24, Smpdl3a, Sms, Sod1, Sord, Spns2, Spp2, Sqor, SULT1D1P, Susd2, Tbc1d20, Tcn2, Thnsl2, Timp3, Tinag, Tkfc, Tm2d2, Tmbim4, Tmbim6, Tmem174, Tprkb, Trim60, Tspan3, Ttc36,
Tuba4a, Ugt3a1, Ugt3a2, Upb1, Vdac1, Yrdc
